# Trichloroacetic Acid-474 mg/kg in Corn Oil-Rat-Liver-5d

Organism: Rattus norvegicus
Source: Enrichr library DrugMatrix
Set type: genes differentially expressed in rat or human cells and tissues after a compound
Resource: https://ntp.niehs.nih.gov/drugmatrix/

Up-regulated or higher (323):
A2m, Abca8a, Acaa1b, Acadl, Acads, Acly, Acox1, Acox2, Acss2, Acta2, Adh1c, Adtrp, Agt, Aif1, Aifm1, Ak2, Akr1a1, Apoa1, Apoa2, Apoe, Araf, Arap1, Asgr1, Aspg, Atf3,
Atp1b1, Atp5f1a, Atp5mc1, Atp5mc3, Atp5mf, Azgp1, Babam2, Bag3, Bsg, Btg2, C13h1orf115, C1qa, C1qb, C1qc, C1s, C2, C3, C4bpa, C4bpb, C5h1orf50, C9, Ccl6, Ccnl1, Cd14, Cd302,
Cdc42ep4, Cdh17, Cdv3l1, Cebpd, Cela1, CES5, Cfi, Cfl1, Chchd3, Chdh, Chka, Churc1, Clec4f, Clu, Col18a1, Col4a1, Comt, Cops4, Cops6, Cops9, Copz1, Cox7b, Cp, Cpb2, Creld2,
Csrp1, Ctsl, Cxcl1, Cyp2a2, Cyp2c22, Cyp7a1, Ddhd1, Decr1, Depp1, Derl1, Dnajc3, Dpagt1, Dusp3, Ebp, Echdc2, Eci3, Eef1b2, Eef2, Egfr, Ehhadh, Lbp, Emc3, Enc1, Ets2, F10, F5,
Fabp1, Fahd2a, Fam120a, Fasn, Fbp1, Fbxw5, Fcna, Fdft1, Fgb, Fh, Fkbp11, Fmo5, Ftcd, Furin, Gadd45a, Gc, Gcgr, Gck, Gckr, Gem, Glod5, Gnmt, Gsap, Gtf2b, H1f0,
Hacl1, Hadhb, Herpud1, Hmgcr, Hmgn1, Hmox1, Hnrnpm, Hp, Hsd17b6, HSD3B, Hspa5, Hspa8, Hspb8, Hspe1, Idi1, Ifrd1, Il6r, Insig2, Ip6k1, Irak1, Itih3, Itih4, Jak3, Kat2b, Klf6,
Klf9, Klkb1, Kmo, Kmt2b, Lamp1, Lcn2, Ldha, Ldhal1, Lgals3, Litaf, LOC366772, Lrpprc, Lsr, Lurap1l, Lyve1, Manf, Map2k5, Mfsd2a, Mgat4b, Mgst1, Mlycd, Mrpl16, Mrpl27, Msmo1, Msrb1,
Mst1, Mtarc2, Mvd, Myh9, Napa, Ndufa3, Ndufa5, Ndufb7, Ndufb8, Ndufv2, Nek6, Net1, Nherf1, Ninj1, Nit2, Nlgn2, Nme2, Npc2, Nqo1, Nrbp2, Nudt4, Nupr1, Oaf, Oas1k, Orm1,
Os9, P2ry2, P4hb, Pacc1, Pbld1, Pcolce, Pcyt2, Pdia3, Pdia4, Pdk4, Pdlim1, Pfdn1, Pfdn5, Pgam1, Pgm1, Phb2, Pigr, Pitpnb, Pkp2, Plaat3, Plekhb1, Pmpca, Pon1, Ppcs, Ppdpf,
Ppp1r3c, Prxl2b, Psma6, Psmb10, Psmb3, Psmb7, Psme1, Psme2, Rab17, Raly, Rapgef5, Rbbp7, Rbis, Rdh7, Retreg1, Retsat, RGD1564906, RGD1565157, RGD1565889, Rnaset2, Rnd2, Rpl10a, Rpl12, Rpl6, Rps15,
Rps17, Rps19, Rps20, Rps8, Rpsa, Samm50, Sar1b, Scp2, Sdc2, Sdf2l1, Sdhb, Sds, Sec11c, Sec22b, Serpina10, Serpina11, Serpina3n, Serpina7, Serping1, Slc16a1, Slc19a2, Slc22a18, Slc22a7, Slc25a10, Slc25a25,
Smim14, Smpd1, Sod1, Sod2, Sparc, Srd5a1, Stap2, Stard10, Stat3, Stx18, Sult1a1, SULT1C1, Sult1e1, Sumo3, Tars1, Tbca, Tgm2, Tgoln2, Tmed9, Tmem14c, Tmem176a, Tmem254, Tmem256, Tmem50a, Tmem97,
Tnfrsf12a, Tnfrsf1a, Tnfrsf9, Tob2, Tpt1, Trak2, Trappc6a, Tsc22d1, Tyrobp, Ube2g2, Ube2l6, Upb1, Urah, Uso1, Vmp1, Vtn, Wbp1l, Wdr83os, Wfdc2, Zfp189, Zfp260, Zfp354a

Down-regulated or lower (277):
Aadac, Abcb6, Abcc6, Abhd14b, Acaa2, Acadm, Acsl1, Acsl4, Adi1, Adss2, Agpat2, Agxt2, Ahcy, Ak3, Akap4, Akr1c14, Akr1d1, Akr7a3, Alas2, Alb, Alcam, Aldh3a2, Aldh6a1, Amfr, Ang,
Anp32e, Apoa5, Apoc1, Arf4, Arhgef19, As3mt, Asgr2, Asic3, Tat, Atp5f1c, Atp5f1d, Atp5mc2, Baat, Banf1, Bckdhb, Bet1, Bkgd, Bri3, Btf3, Bzw1, Ca3, Cavin3, Cd1d1, Cd74, Cdc42,
Cdh1, Cdo1, Cebpa, Cept1, Ces1c, Cib2, Cideb, Clp1, Clpx, Cmbl, Cpa1, Creg1, Csad, Cth, Ctsc, Cxcl12, Cxxc5, Cyb5a, Cycs, Cyp17a1, Cyp2c6, Cyp2e1, Cyp2f4, Cyp3a18, Cyp3a23-3a1,
Cyp4f6, Dapk1, Ddc, Ddx27, Dgat2, Dhrs1, Dhtkd1, Dio1, Dmgdh, Dpp4, Dram2, Dusp2, Dusp7, Ei24, Eif4g2, Enpp1, Ephx1, Ethe1, Faap24, Fbxo9, Fetub, Fmo1, Fmo3, Foxa2, Fth1,
G0s2, G6pc1, Gamt, Gbe1, Gchfr, Gclc, Gclm, Gdi2, Ghdc, Glul, Glyatl2, Gnb1, Gnpnat1, Grhpr, Gsta2, Gstm1, Gsta3, Gstt3, Hadh, Hal, Hand1, Hmgb2, Hmgcs1, Hpn, Hprt1, Hsd17b2,
Hspb3, Ibsp, Icam1, Id2, Id3, Igfbp3, Inhbe, Inpp5b, Isca2, Katnbl1, Kcna2, Khk, Klc4, Kynu, Lage3, Lamp2, Lamtor1, Laptm4b, Lcat, Lhpp, Lipc, LOC100125365, LOC120101643, LOC685548, Lrp11,
Mal2, Marchf6, Mat1a, Mat2b, Mbl1, Mdh2, Me1, Mif, Mpc1, Mrfap1, Mrps24, Mrps25, Mrps35, Mrps5, Mtch2, Mtor, Myd88, Nap1l4, Ndufs7, Nfe2l2, Nme3, Nptxr, Nrep, Osgin1, Otc,
Pabir1, Pah, Pck1, Pebp1, Pecr, Pemt, Pet100, Pgk1, Pgrmc1, Pkdcc, Pklr, Plau, Plk2, Plpp3, Pole4, Popdc2, Ppa1, Ppp4r3a, Prdx2, Prdx4, Prg2, Prkd3, Prlr, Prodh1, Prodh2,
Prph, Psma1, Psma2, Psmb4, Psmg1, Ptgis, Ptgr1, Pts, Pttg1ip, Pxmp2, Qprt, Rab29, Rarres2, Rbp1, Rcbtb2, Reep6, Rnase4, Rnf5, Rpl10, Rpl18, Rpl23, Rps3a, Rrp7a, RT1-Da, S100b,
Sccpdh, Sdhd, Selenop, Serf2, Serpina3c, Serpina3m, Serpind1, Slc10a1, Slc25a30, Slc2a2, Slc37a4, Slc39a4, Slc66a2, Slc6a13, Slc6a18, Slc7a9, Slco1a1, Slco2b1, Smad5, Snrnp25, Snw1, Spp2, Ssna1, Stac3, Stat2,
Stmn1, Stmp1, Sult2a1, Swi5, Tacr1, Tarbp2, Tcp1, Tent2, Thada, Timm23, Tmed7, Tnf, Tsku, Tubb4b, Tubb5, Txn1, Ugdh, Ugp2, Ugt2b15, Unc5a, Urod, Vkorc1, Vps29, Vps51, Zfand6,
Zfp36l1
